Organism: Homo sapiens
Source: Enrichr library LINCS L1000 Chem Pert
Set type: genes differentially expressed after treatment with a drug or compound
Resource: https://clue.io/

Up-regulated or higher (107):
- HMGCS1 (3-hydroxy-3-methylglutaryl-CoA synthase 1)
- CXCL5 (C-X-C motif chemokine ligand 5)
- DEFB1 (defensin beta 1)
- MLF1 (myeloid leukemia factor 1)
- ANXA2P2 (annexin A2 pseudogene 2)
- PSAP (prosaposin)
- FGB (fibrinogen beta chain)
- TUBB2A (tubulin beta 2A class IIa)
- AKR1B1 (aldo-keto reductase family 1 member B)
- NEFL (neurofilament light chain)
- SORD (sorbitol dehydrogenase)
- GPX2 (glutathione peroxidase 2)
- CSTB (cystatin B)
- AKR1B10 (aldo-keto reductase family 1 member B10)
- EFNA1 (ephrin A1)
- AKR1C1 (aldo-keto reductase family 1 member C1)
- TRAC (T cell receptor alpha constant)
- IFITM1 (interferon induced transmembrane protein 1)
- DSTN (destrin, actin depolymerizing factor)
- AGR2 (anterior gradient 2, protein disulphide isomerase family member)
- NEBL (nebulette)
- IGKC (immunoglobulin kappa constant)
- MXRA5 (matrix remodeling associated 5)
- CFB (complement factor B)
- RARRES1 (retinoic acid receptor responder 1)
- MSMB (microseminoprotein beta)
- MGST3 (microsomal glutathione S-transferase 3)
- ME1 (malic enzyme 1)
- REG1A (regenerating family member 1 alpha)
- ID3 (inhibitor of DNA binding 3)
- REEP5 (receptor accessory protein 5)
- FCGBP (Fc gamma binding protein)
- PDZK1IP1 (PDZK1 interacting protein 1)
- PHYH (phytanoyl-CoA 2-hydroxylase)
- GSTP1 (glutathione S-transferase pi 1)
- IDI1 (isopentenyl-diphosphate delta isomerase 1)
- UGDH (UDP-glucose 6-dehydrogenase)
- TUBB2B (tubulin beta 2B class IIb)
- MUC1 (mucin 1, cell surface associated)
- ID1 (inhibitor of DNA binding 1)
- HMOX1 (heme oxygenase 1)
- TRIM29 (tripartite motif containing 29)
- PRSS23 (serine protease 23)
- VAT1 (vesicle amine transport 1)
- PIK3R3 (phosphoinositide-3-kinase regulatory subunit 3)
- SQLE (squalene epoxidase)
- LCN2 (lipocalin 2)
- CBR1 (carbonyl reductase 1)
- HSPB1 (heat shock protein family B (small) member 1)
- S100A10 (S100 calcium binding protein A10)
- HTATIP2 (HIV-1 Tat interactive protein 2)
- CTSD (cathepsin D)
- TSC22D3 (TSC22 domain family member 3)
- NEFH (neurofilament heavy chain)
- DHCR24 (24-dehydrocholesterol reductase)
- SLPI (secretory leukocyte peptidase inhibitor)
- BPIFA1 (BPI fold containing family A member 1)
- JUP (junction plakoglobin)
- FGG (fibrinogen gamma chain)
- AKR1C3 (aldo-keto reductase family 1 member C3)
- MSMO1 (methylsterol monooxygenase 1)
- THSD7A (thrombospondin type 1 domain containing 7A)
- CYP4B1 (cytochrome P450 family 4 subfamily B member 1)
- FGA (fibrinogen alpha chain)
- ALDH3A1 (aldehyde dehydrogenase 3 family member A1)
- CXADR (CXADR cell adhesion molecule)
- H2AC6 (H2A clustered histone 6)
- IFI27 (interferon alpha inducible protein 27)
- BBLN (bublin coiled coil protein)
- CHGB (chromogranin B)
- NSG1 (neuronal vesicle trafficking associated 1)
- UCHL1 (ubiquitin C-terminal hydrolase L1)
- SCNN1A (sodium channel epithelial 1 subunit alpha)
- TTC39A (tetratricopeptide repeat domain 39A)
- SNAP25 (synaptosome associated protein 25)
- CEBPD (CCAAT enhancer binding protein delta)
- BPHL (biphenyl hydrolase like)
- H2BC5 (H2B clustered histone 5)
- TCFL5 (transcription factor like 5)
- RFK (riboflavin kinase)
- PIR (pirin)
- DUSP3 (dual specificity phosphatase 3)
- SEL1L3 (SEL1L family member 3)
- TACSTD2 (tumor associated calcium signal transducer 2)
- SCD (stearoyl-CoA desaturase)
- CDH3 (cadherin 3)
- POU2AF1 (POU class 2 homeobox associating factor 1)
- CAPN1 (calpain 1)
- CDH1 (cadherin 1)
- ANXA4 (annexin A4)
- INHBB (inhibin subunit beta B)
- F13A1 (coagulation factor XIII A chain)
- CFD (complement factor D)
- RHOV (ras homolog family member V)
- UCP2 (uncoupling protein 2)
- AAMDC (adipogenesis associated Mth938 domain containing)
- AKR1C2 (aldo-keto reductase family 1 member C2)
- TCTN1 (tectonic family member 1)
- CRIP1 (cysteine rich protein 1)
- CYP1A1 (cytochrome P450 family 1 subfamily A member 1)
- ALDH3B1 (aldehyde dehydrogenase 3 family member B1)
- XBP1 (X-box binding protein 1)
- ENPP2 (ectonucleotide pyrophosphatase/phosphodiesterase 2)
- C5 (complement C5)
- VAMP1 (vesicle associated membrane protein 1)
- MATN2 (matrilin 2)
- VDAC1 (voltage dependent anion channel 1)

Down-regulated or lower (80):
ADAM12, BDNF, BIRC5, CCL8, CCNA2, CDC42EP3, CENPU, CHI3L1, CHIC2, CLC, CXCL11, CXCL9, CYP27B1, DKK1, DNAJA3, DUSP4, DUSP6, EGFR, EGR2, EIF5A, ENC1, EREG, ETV1, ETV5, FLRT2,
FOSL1, GAL, GLIPR1, GNLY, GRB7, H4C3, HBEGF, HK2, HMGB2, HOPX, HSPD1, IDO1, IER3, KCNN4, KCTD5, LGALS2, LY6E, MAFF, ME2, MELK, MTA1, NR2F1, NRGN, NT5E, PDE4B,
PDGFRA, PHLDA1, PHLDA2, PLAUR, PLPP3, PMP22, PPAT, PRG2, PSRC1, RRM2, SERPINE2, SFRP1, SFRP4, SLC6A8, SLCO4A1, SOX9, SRRM2, STX1A, SUV39H1, TFAP2C, TMEM158, TOP2A, TRD, TRDV3, TRIB2,
TSPAN5, UBN1, YKT6, ZEB1, ZWINT

Gene list: LJP008 HCC515 24H-PD-0325901-0.04
